Organism: Homo sapiens
Source: Enrichr library LINCS L1000 Chem Pert
Set type: genes differentially expressed after treatment with a drug or compound
Resource: https://clue.io/

Up-regulated or higher (89):
ADA, ADCK2, ADCY9, ADRA1A, AFF1, AGPAT5, AHCYL2, ANK2, APMAP, APOA1, ARHGAP19, ATG12, ATP6V0A1, BCKDHB, BTBD3, BTF3, CCDC81, CDKL3, CENPS, CLASP2, COCH, CROCCP3, CTRB2, DDB1, DEFB1,
DIMT1, DOCK6, DYNC1LI2, E2F1, ECPAS, EDA, EGFL7, ELP4, FRS2, HAB1, HUNK, HUS1, IDH3A, IER3IP1, IGFALS, IL16, INF2, INVS, IQCH, ITGA2B, KCNF1, KHDRBS1, KHDRBS2, KIAA0894, KIR2DS5,
KNL1, KRT31, LILRA6, LIMCH1, MARF1, MRM1, MSX1, NARS1, NOTCH2, NR3C1, NR4A2, NRG1, NRP1, NUBP2, OPRM1, P2RY2, PATJ, PEG3, PHC1, PLD1, PPP2R5D, PRDM5, PTMA, PTPRC, RANBP9,
RETSAT, TANK, TBC1D1, TGFB2, TMEM161A, TMEM62, TPI1, WASHC3, XK, ZNF10, ZNF512B, ZNF821, ZNF83, ZNF91

Down-regulated or lower (159):
AASDHPPT, ABCA5, ABCA6, ABCG1, ACYP2, ADAM22, ADCK2, AICDA, ALDOB, ALOX12, ALX3, AMDHD2, AMIGO2, AMMECR1, ANO2, AOX1, AP1M2, APBA2, AQP1, ARHGAP25, ARHGAP28, ARHGAP44, ARID5B, ARL4D, ARRB2,
ASB1, ASMTL-AS1, ASPN, ATG9A, ATP2B2, ATP6V1D, ATP8B3, AUP1, B4GALT1, BABAM2, BBS9, BCAT2, BLK, BMP7, BOP1, BSPRY, C11orf71, CA12, CALM1, CALM3, CAMK1G, CARMIL1, CASKIN2, CASP3, CCDC59,
CCHCR1, CCL5, CCNL1, CCNT2, CCR9, CCT8, CD163, CD59, CDC25B, CDH15, CELF3, CENPC, CFLAR, CHI3L1, CHN2, CLEC16A, CNIH1, COPS3, CRBN, CREB1, CREB3L1, CRHR1, CSH1, CTRL, CUX2,
CYP4A11, DAZAP1, DMAC2L, DNAI2, DNAL4, DSC2, DYNLL1, EDNRB, EED, EEF1D, EHMT1, EIF1AX, EIF2B1, ELAC1, EML3, FBXL12, FDFT1, FKBP4, FOXC2, FTCD, GATA3, GDI2, GFER, GJB1, GNAS,
GOSR2, GPX7, GTF3C5, HADHB, HAGH, HEBP1, HFE, HLA-C, HLTF, HROB, HSPD1, HSPH1, IGHM, ILK, INPP1, ITGB3BP, JADE2, JMJD6, JPT2, KHDC4, KIF14, KIF5C, KLHL21, LIPA, LYRM1,
MELK, MNAT1, NOSIP, NUS1P3, PAX8, PFKL, PHGDH, PHKG2, PI3, PRCP, PTK2B, RAC2, RAD9A, RALA, RECK, RPN1, RTN2, SH3BP5, SLC25A13, SLC25A14, SLF2, SMNDC1, SMYD3, STAT3, STAT5B,
TAPBP, TASOR2, TFDP1, TMEM109, TOP2A, TP53BP1, TSR3, XPO7, ZNF586

Gene list: CPC014 HA1E 6H-BRD-K38615104-10.0
